GSE59141 Pregnant PRLR Mm Chip Islet
Homo sapiens, Enrichr library Diabetes Perturbations GEO 2022

Study: GSE59141
Set type: genes differentially expressed in disease samples or models against controls
Resource: https://appyters.maayanlab.cloud/#/Gene_Expression_T2D_Signatures

Up-regulated or higher (47):
- RDM1 (RAD52 motif containing 1)
- CELA3A (chymotrypsin like elastase 3A)
- RIMS3 (regulating synaptic membrane exocytosis 3)
- GLIS3 (GLIS family zinc finger 3)
- PRSS2 (serine protease 2)
- SFI1 (SFI1 centrin binding protein)
- CISH (cytokine inducible SH2 containing protein)
- NLRC5 (NLR family CARD domain containing 5)
- CUZD1 (CUB and zona pellucida like domains 1)
- ZDHHC22 (zDHHC palmitoyltransferase 22)
- PNLIPRP2 (pancreatic lipase related protein 2 (gene/pseudogene))
- SH3PXD2A (SH3 and PX domains 2A)
- DMBT1 (deleted in malignant brain tumors 1)
- PDE5A (phosphodiesterase 5A)
- CLPS (colipase)
- ZG16 (zymogen granule protein 16)
- CPA2 (carboxypeptidase A2)
- CELA1 (chymotrypsin like elastase 1)
- KRTAP5-1 (keratin associated protein 5-1)
- CTRL (chymotrypsin like)
- CEL (carboxyl ester lipase)
- NYX (nyctalopin)
- CELA3B (chymotrypsin like elastase 3B)
- NYNRIN (NYN domain and retroviral integrase containing)
- SP140 (SP140 nuclear body protein)
- PRSS3 (serine protease 3)
- KRTAP5-3 (keratin associated protein 5-3)
- PLA2G1B (phospholipase A2 group IB)
- RNASE1 (ribonuclease A family member 1, pancreatic)
- CTRB1 (chymotrypsinogen B1)
- ZBTB16 (zinc finger and BTB domain containing 16)
- PNLIP (pancreatic lipase)
- TFF2 (trefoil factor 2)
- PNLIPRP1 (pancreatic lipase related protein 1)
- GALNT18 (polypeptide N-acetylgalactosaminyltransferase 18)
- GP2 (glycoprotein 2)
- SYCN (syncollin)
- RPL29 (ribosomal protein L29)
- SLC19A1 (solute carrier family 19 member 1)
- KRTAP5-2 (keratin associated protein 5-2)
- KRTAP5-4 (keratin associated protein 5-4)
- CTRC (chymotrypsin C)
- ERBB2 (erb-b2 receptor tyrosine kinase 2)
- PLB1 (phospholipase B1)
- CELA2A (chymotrypsin like elastase 2A)
- CPA1 (carboxypeptidase A1)
- PDIA2 (protein disulfide isomerase family A member 2)

Down-regulated or lower (183):
EPHX3, HELLS, ARL15, RFC4, GPATCH8, FMO4, SLC25A32, SLC6A19, ST8SIA5, MGAT2, SAMD9L, ZCCHC10, NUF2, B3GALT2, FASTKD2, AZIN1, ATAD2, ID2, RAD1, NDUFB3, DDX60, SRSF3, MPEG1, HMGN5, LARP7,
NUDT11, RDH11, PHF6, GTF3C2, MPHOSPH6, FKTN, SLC9A9, CCL28, MKI67, GNPNAT1, RBL1, MYBL1, LSS, UBE2W, ETAA1, LY96, RASGRP3, SCOC, HPGDS, PDE10A, GSTM5, NAA15, TNFSF10, MRPL47, CDH19,
KCTD9, HNRNPH2, TEX30, APOOL, SMC4, MED21, ALG14, MYNN, PCNA, PRC1, ELOVL7, CCNYL1, CHEK1, HSPA13, SFT2D3, HAPLN1, BCAP29, PECR, STK26, SLC8A1, TMEM69, PPP2R5C, SWSAP1, SLC25A53, ANP32E,
GOLPH3L, COPS5, KBTBD3, LYSMD3, PSMD14, LRRC40, ECT2, SLC39A10, PDCL, IRAK1BP1, PDE7B, MED4, CARNMT1, CSPP1, SLC31A1, CREM, CDC14B, ARHGAP18, HMMR, FSTL5, CWF19L2, DPP4, GPX2, ESCO1, DNAL1,
TIPIN, TFRC, ANLN, UFM1, WTAP, MAD2L1, CDH9, RNF7, ATP13A3, TFAM, SMC2, SPAG5, CYBB, PPAT, ALG6, NKAP, HMGB1, RAB39B, CMBL, ATP6V1C1, CTDSPL2, SCN7A, PSTPIP2, CPB2, SPIN4,
TMEM263, TOP2A, EPB41L4A, CFLAR, TMEM71, SCEL, BLOC1S3, RDH14, BCL6B, KBTBD8, FAM111A, UBA6, CCNE2, TSR1, DNAJB9, PNPT1, FOS, TRIM13, AP5M1, IFIH1, ANKRD49, TTC27, TMEM41B, BET1, ZDHHC17,
UFL1, NUDCD1, CPAP, DNAJC13, IDI1, GEMIN6, SMURF2, HAUS6, FGGY, PBK, MRPL42, GALR1, SULT1C2, TAF1D, ARHGAP11A, NUDCD2, HAUS7, ALKBH8, FZD6, SLC33A1, CLP1, EMP1, WDR72, HAT1, QTMAN,
PDCD10, GCFC2, PSMD6, OSTC, OAT, NCAPG2, KIF11, LTN1
